# CPC015 A549 24H-flunisolide-10.0

Organism: Homo sapiens
Source: Enrichr library LINCS L1000 Chem Pert
Set type: genes differentially expressed after treatment with a drug or compound
Resource: https://clue.io/

Up-regulated or higher (63):
- ACKR4 (atypical chemokine receptor 4)
- ACO2 (aconitase 2)
- ACOX1 (acyl-CoA oxidase 1)
- ADAP1 (ArfGAP with dual PH domains 1)
- ADH5 (alcohol dehydrogenase 5 (class III), chi polypeptide)
- APOBEC3A (apolipoprotein B mRNA editing enzyme catalytic subunit 3A)
- ARFIP1 (ARF interacting protein 1)
- ARID5B (AT-rich interaction domain 5B)
- ATOSB (atos homolog B)
- ATP2B1 (ATPase plasma membrane Ca2+ transporting 1)
- ATP5PF (ATP synthase peripheral stalk subunit F6)
- AURKA (aurora kinase A)
- BTBD2 (BTB domain containing 2)
- BTF3P11 (basic transcription factor 3 pseudogene 11)
- BUB1 (BUB1 mitotic checkpoint serine/threonine kinase)
- C11orf71 (chromosome 11 open reading frame 71)
- CACNG5 (calcium voltage-gated channel auxiliary subunit gamma 5)
- CCDC144A (coiled-coil domain containing 144A)
- CCHCR1 (coiled-coil alpha-helical rod protein 1)
- CD40 (CD40 molecule)
- CREBBP (CREB binding lysine acetyltransferase)
- CUL5 (cullin 5)
- CYP1A2 (cytochrome P450 family 1 subfamily A member 2)
- CYTH1 (cytohesin 1)
- DLEC1 (DLEC1 cilia and flagella associated protein)
- EPS15 (epidermal growth factor receptor pathway substrate 15)
- FRZB (frizzled related protein)
- GLUL (glutamate-ammonia ligase)
- GNG5 (G protein subunit gamma 5)
- GTF2H2B (general transcription factor IIH subunit 2B (pseudogene))
- HBS1L (HBS1 like translational GTPase)
- IFT81 (intraflagellar transport 81)
- IL22RA1 (interleukin 22 receptor subunit alpha 1)
- INF2 (inverted formin 2)
- ING1 (inhibitor of growth family member 1)
- KIFC3 (kinesin family member C3)
- KRT4 (keratin 4)
- LDB1 (LIM domain binding 1)
- LEPR (leptin receptor)
- LGI1 (leucine rich glioma inactivated 1)
- LMO4 (LIM domain only 4)
- NOL3 (nucleolar protein 3)
- OAT (ornithine aminotransferase)
- PATJ (PATJ crumbs cell polarity complex component)
- PHC1 (polyhomeotic homolog 1)
- PKLR (pyruvate kinase L/R)
- PLS1 (plastin 1)
- PRCP (prolylcarboxypeptidase)
- RAB4A (RAB4A, member RAS oncogene family)
- RASGRF1 (Ras protein specific guanine nucleotide releasing factor 1)
- REEP4 (receptor accessory protein 4)
- SHTN1 (shootin 1)
- SIRT3 (sirtuin 3)
- SORBS3 (sorbin and SH3 domain containing 3)
- TCF12 (transcription factor 12)
- TIPARP (TCDD inducible poly(ADP-ribose) polymerase)
- TNK2 (tyrosine kinase non receptor 2)
- TRIM13 (tripartite motif containing 13)
- USP14 (ubiquitin specific peptidase 14)
- VPS26C (VPS26 endosomal protein sorting factor C)
- XIST (X inactive specific transcript)
- ZC3H7B (zinc finger CCCH-type containing 7B)
- ZNF451 (zinc finger protein 451)

Down-regulated or lower (83):
LAMC3, FPGS, ASPHD1, H2AC11, CARMIL1, BAHD1, PMAIP1, ADCY1, ANKRA2, CDKN2D, ITCH, PSG3, AAK1, GDPD5, CAPZB, CD7, STX1A, EIF4B, ADGRB1, STAT5B, ABCA6, NR1H2, GRID2, INPP1, GJA5,
ADGRB3, ERBB2, ANK2, OPLAH, CNGB3, GPRASP3, GATA3, MLF1, CPNE6, ANK1, HESX1, EPHB3, SATB1, EED, NR3C1, C6orf62, RECK, AGPAT4, ASAH1, AMACR, HAL, NHLRC2, HDC, DDX27, IPO9,
NALF2, DAXX, XBP1, HHLA1, PROS1, ABCC6, ALX3, AKT1, AMIGO2, CRB1, TGFBR2, BIRC3, PSME2, LDLRAP1, LAGE3, DPY19L2P2, FTSJ1, DNTTIP2, GYS1, SNCA, ATP6V1D, SH3BP5, FGFR2, ADGRE3, ADAM23,
PLXNA1, PRPF18, GAPDH, DHRS11, UBE2L6, FOLH1, ALDOB, AIMP2
